Organism: Homo sapiens
Source: Harmonizome dataset DeepCoverMOA Drug Mechanisms of Action
Set type: drug perturbation
Association: gene-small molecule associations by differential expression of gene following small molecule perturbation
Measurement: protein expression by mass spectrometry

High expression (100):
WWC2, CTNND2, RASA4, ALPK3, F10, ABHD2, BOK, TSPAN3, CELSR3, RPGR, TASP1, TRHDE, CERK, H1-0, RPGRIP1L, ZFHX2, H1-2, PDLIM3, TP73, ANKRD18B, UQCC6, TPM1, PRKAA2, PXDN, SARDH,
SAYSD1, SET, TUB, INTU, HROB, CYBA, OSER1, C18orf32, MCRIP2, PTTG1IP, KLHL2, STC2, CREBZF, ABHD15, FBXL16, SLC39A8, CYBRD1, MT2A, CHN1, TNXB, JOSD1, GATA2, G2E3, COL6A3, ESYT2,
OSGIN1, ZWINT, PRELID1, ZNF268, EPN3, MT1F, TFAP4, PRDM2, SH3RF2, STOML1, ATMIN, STMN1, H1-4, ALKBH7, CLCN6, ZDHHC2, BDP1, EXPH5, VSIG10, SLC44A1, NOVA2, THBS2, YAE1, H1-3, CREG1,
ZNF460, RNF115, HMGCR, FLYWCH1, MSH5, MT1X, CD63, TMEM51, KLF3, DERPC, ZC3H14, KLHL24, GPR108, NOP10, ZDHHC12, PTTG1, NTSR1, RPL37, FBXW7, RNF130, GKAP1, GALNS, DOCK11, SEC14L1, FTH1

Low expression (99):
ITGA1, KSR2, VAV1, DNAL4, AZGP1, TMC6, MSANTD4, S100A2, TLE5, SASH1, TCTN3, ERO1B, ZNF669, CD82, JUN, SLC43A2, LGALSL, CDKN1A, TOB1, SLC29A2, ABCD4, CSRNP2, UBE2L6, TOR2A, MCOLN2,
ARID3B, TP53, TRPM7, CYTH3, CCNE1, MTSS2, INVS, SLC12A4, PIP, ERC2, NOS3, FAM219B, PEA15, CDKN1B, ALKBH5, SLC39A4, ZSCAN20, SLC26A11, MDM2, DPP4, TNFAIP3, MT-ND5, LZTS1, ANGPTL4, HERC3,
AP5S1, VSIR, PGBD2, CKM, NR4A2, FGB, LIPA, MAP4K4, GEM, LMCD1, C19orf25, PIP4P2, AXIN1, PARP8, TRAPPC6A, GPRC5C, SLC30A3, DST, PAH, ZNF267, ARMC7, MSL2, TRMO, BDH2, ALMS1,
DYNC2LI1, ABRACL, TPGS2, ASB8, NFU1, LTN1, CCDC9B, TLCD4, PNKD, XIRP2, NAAA, CYP1A1, FYRD1, KLF2, TRAM2, MYL6, FAM241B, TMEM59, MYADM, MAGEF1, DUSP5, ZNF185, DDTL, CLK4

Gene set: Rotigotine
Link: https://pubchem.ncbi.nlm.nih.gov/compound/59227
